Silenced gene: SLC30A3
Species: Homo sapiens
Database: CM4AI KOLF21J CRISPRi Gene Perturbation Atlas, Harmonizome

Up-regulated genes (253):
A1CF, ABCA4, ABCC12, AKNAD1, AKR1C2, AKR1D1, ALG10B, ANKMY2, ANKRD13D, APOH, APOL5, APOL6, AQP6, AQP8, ARHGAP15, ARL13B, ARMH2, ARSF, ASCL5, ATP23, B3GNT8, B4GALNT2, BACE1, BCL2L15, BFSP2,
BMX, BPIFB1, BRICD5, BTNL8, BUD31, C11orf87, C15orf62, C3orf22, C5orf24, C8G, CABCOCO1, CAMK2B, CASQ2, CCDC70, CD19, CD52, CD99L2, CDH10, CDH17, CDHR5, CEACAM21, CELF6, CEMIP, CES4A, CFAP276,
CFHR3, CHI3L2, CHRFAM7A, CHRM4, CIDEA, CIMAP1B, CIROZ, CKM, CLCNKA, CLEC3A, CLEC3B, CMTM1, CRYGB, CSMD3, CSTL1, CXCR4, CYP3A43, DCAF12L2, DDC, DHRS9, DNAH12, DOK7, DSG3, DVL3, ECHDC2,
EFCAB9, ENTPD5, EPHB3, ERAS, ERG28, ETNPPL, FAM181B, FAM76B, FAM81B, FIBIN, FNDC1, FRK, FYCO1, GAL3ST2, GALR3, GARIN5B, GFAP, GFRA1, GHRH, GIPC3, GMCL1, GML, GNA15, GOLGA6C, GP1BB,
GPR75, GPX6, GREM1, GSTA1, GSTT2B, GUCY1A1, HAS1, HEY1, HGS, HOATZ, HOXA7, HTR1B, HTRA4, IL1R1, INPP5A, ITGB6, ITGB7, ITK, ITPKA, KCNA7, KCNE1, KCNG2, KCNJ9, KCNU1, KCNV1,
KCTD21, KLK2, KLK9, KMT5C, KRTAP5-2, LOC124903233, LPO, LRRC66, MAJIN, MAP1S, MARCHF2, MCRS1, MEIS1, MPL, MRC1, MS4A13, MS4A15, MS4A8, MSMB, MUC1, MUSK, MYH6, MYLK2, NDOR1, NLRP9,
NPPB, NPPC, NUTF2, NXPE1, OCSTAMP, OLFM4, OOSP3, OPN1LW, OR10A3, OR2AT4, OR2D3, OR2L2, OR56A3, OR56A4, OSTN, OTOR, OTP, OVCH1, OXER1, PAX6, PBX4, PCDHA3, PCDHAC2, PCDHGC3, PDE10A,
PDE1B, PIRT, PLAC9, PLD1, PLET1, PLIN1, PNOC, PODN, PPP1R27, PRF1, PROP1, PRTFDC1, PSG9, PSORS1C1, PSTPIP1, RANBP3L, RHOJ, RIOX2, RMND5A, RNF13, ROPN1B, RPA4, RSPO1, RUSF1, S100P,
SAG, SARS1, SCG2, SCG5, SCRT2, SDR16C5, SERINC5, SFTPB, SHISA8, SIGLEC7, SLC6A17, SLC7A5, SLITRK6, SMIM22, SMKR1, SNCA, SNTN, SNX3, SOX10, SPAG8, SPINK6, SPINK9, SPMIP9, STKLD1, TAS2R5,
TBX15, TCAP, TDRD10, THNSL1, THPO, TJP2, TMEM65, TNFSF13, TNR, TP63, TSSK2, UCHL1, UGT1A8, ULBP1, UNC5A, VAX2, WIPF2, ZBTB16, ZC3H12D, ZEB2, ZER1, ZIC4, ZNF100, ZNF205, ZNF430,
ZNF556, ZNF648, ZSWIM2
